Organism: Homo sapiens
Source: CM4AI KOLF21J CRISPRi Gene Perturbation Atlas, Harmonizome

Up-regulated genes (288):
EDEM3, FBH1, SPDYE5, SHCBP1, DUOX2, GOLGA8K, CCDC17, DCAF12L2, BIN2, CPLANE1, LMOD3, POLRMT, OR10AG1, SCN8A, PLA2G4E, GCOM1, ANXA11, ME3, GNLY, SMIM45, DUSP8, PALM3, UNC93A, RNASE1, TKFC,
GATA4, HILPDA, SERGEF, SPMIP1, BLTP3B, COL9A2, EPHB3, OSGIN1, SHISA8, CTXND1, NECTIN4, ITGB1, STX11, PCDHB4, TUBA3D, MYBPC1, ZFP1, DRC5, PCP2, TCHP, ADGRE1, ELOVL3, STAMBP, SPATA32, GRIN3B,
ERMN, RGL3, HSF5, CCDC27, PCDH10, TRIM42, CFAP61, ILDR2, CLDN5, IQGAP3, SLC6A4, TMEM240, LRRC14B, CD68, OR1B1, KPNA2, UGT1A8, SIM2, SMPD2, HLF, CARD18, TMA16, TMEM79, LIPK, SHF,
TNNC2, AZU1, DYDC1, ENAH, LYST, C3orf80, COL9A1, VOPP1, PASD1, NFIL3, CD19, DZIP3, LOXL4, TMEM88, ZNF75D, SENP7, GABBR2, FAM107B, SLC25A45, ROM1, BMP5, LOC114841035, VCX3B, EID3, KCNQ5,
MPHOSPH6, ARID4A, PPM1J, SAG, GREP1, HAMP, ZFPM2, EIF3G, CAPRIN2, LAMP3, S100B, SIAH2, SIDT1, TMPRSS11E, TOMM5, FAM209B, FSCN3, BTNL8, LEF1, IQGAP1, SP3, CD2AP, POMZP3, IL22RA1, MEPE,
ARSI, TMEM236, GPR4, TRIM77, KLHL1, GP1BB, XKR6, PKDREJ, PLAG1, TSHZ1, STAB1, TBXT, DNAI7, RNF138, SPAG4, PEX11B, SIK3, HECTD3, KCNK17, LGALS12, TMPRSS11F, ESPN, IQCJ, KCNH3, CKAP2,
MMS22L, H3C13, ZNF205, WDR35, THOP1, GJB5, IMPG2, USP36, SH3D19, IL32, NUP93, FOXJ1, DUSP9, DAW1, GPR12, MEGF11, ZKSCAN3, MMRN2, USP22, RASGEF1A, FBXO31, NFE2, TBC1D3I, MED25, TTC24,
MAPRE1, HTR7, RBM18, GNGT2, CARD16, MEP1A, FNDC8, DAPP1, SLC6A12, POGLUT2, RHOG, CRYBA1, PAPOLB, KLHL6, MORC1, TRAK2, SLC13A4, LAMP1, FRMD7, HEXIM1, YIPF7, ZNF362, ZMYM6, ASB11, SLC4A1,
GPR26, PCDHB11, GIPC3, MAN2C1, MUSTN1, H1-6, MBD3L3, MYH1, HRH1, SRL, NDFIP2, SLC38A1, SIRT1, KIF26B, GALNTL5, TMEM31, CPED1, CPB1, MAG, INSR, PLA2G4D, ADGRA1, CRHR1, CEBPB, GAGE10,
HES4, MTMR11, FOXL1, CSN1S1, ANKRD63, BSX, GPR52, LOXL1, LCNL1, GBP4, TOX2, EMC7, CWC25, SCRG1, THAP9, HHEX, ABCC9, SYNGR4, MCOLN1, RADX, LHB, IL20RB, ZNF69, RAB44, CRX,
TMEM132E, QNG1, PDK3, GFI1B, ARHGAP15, ZFR2, LRRC32, SMARCC2, CFAP65, H2BC1, NPIPA7, YY1, LZTS3, ELF3, PIGZ, CPT1B, KLK7, SPTBN1, RBMS1, NME5, POLDIP3, FGF16, PRSS33, SNX22, H2BC6,
PCDHGA2, SRP9, ETV3L, PKP1, LURAP1L, SMPD1, SLC28A1, ELOVL6, IQCM, PPP1R3C, BCL2L11, SNTA1, AQP6

Silenced gene: GLB1L
